BRD-K06765193_(E)-2-(1H-Benzoimidazol-2-yl)-3-(5-nitro-furan-2-yl)-acrylonitrile BRD-K06765193_MCF7_24.0_h_10.0_um
Homo sapiens, Harmonizome dataset LINCS L1000 CMAP Signatures of Differentially Expressed Genes for Small Molecules

Set type: small molecule perturbation
Association: gene-small molecule associations by differential expression of gene following small molecule perturbation
Measurement: gene expression by L1000 assay

Increased expression (76):
AMIGO2 MAPKAPK2 CYP1A1 GCLC SLC3A2 BIN1 S100P TSKU CYP1B1 DUSP4 ISG20 AKAP8L MIR22HG ME1 PSMD2 PGD ITGB5 HMOX1 RRP12 TIMP4 AQP3 FOSL1 TM4SF1 GCLM ADM
LRP10 DDIT4 1060P11.3 MLLT11 TIPARP GEM GPRC5A ABCC3 UPP1 ABCB6 G6PD AKR1B10 MAP1B TXNRD1 CBR3 AKR1C1 IGF2BP3 PIR UBR4 SMOX MSX1 ABHD4 SLC2A1 AKR1C2 AKR1B1
DKK1 ERP44 BAG2 EPAS1 SOX9 SMAD3 RAP1GAP NQO1 CTSL PLIN2 AKR1C3 DUSP5 UCHL1 IFRD1 TGFBI CAPN2 RIT1 IGFBP6 SERTAD2 GULP1 SLC7A11 TRIM16 GADD45A ATP1B1 SQSTM1
FTH1

Decreased expression (70):
- DCPH1 (damage control phosphatase 1)
- WFDC2 (WAP four-disulfide core domain 2)
- SERPINA1 (serpin family A member 1)
- TST (thiosulfate sulfurtransferase)
- MXRA5 (matrix remodeling associated 5)
- ST6GALNAC2 (ST6 N-acetylgalactosaminide alpha-2,6-sialyltransferase 2)
- POLE2 (DNA polymerase epsilon 2, accessory subunit)
- LUM (lumican)
- MARCKS (myristoylated alanine rich protein kinase C substrate)
- PTGER4 (prostaglandin E receptor 4)
- CELF2 (CUGBP Elav-like family member 2)
- HLA-DQA1 (major histocompatibility complex, class II, DQ alpha 1)
- PAPSS2 (3'-phosphoadenosine 5'-phosphosulfate synthase 2)
- LPCAT1 (lysophosphatidylcholine acyltransferase 1)
- MUC1 (mucin 1, cell surface associated)
- FXYD3 (FXYD domain containing ion transport regulator 3)
- KRT23 (keratin 23)
- FAM234B (family with sequence similarity 234 member B)
- HEBP1 (heme binding protein 1)
- EMP2 (epithelial membrane protein 2)
- MYBL1 (MYB proto-oncogene like 1)
- COL3A1 (collagen type III alpha 1 chain)
- PBK (PDZ binding kinase)
- ENPP2 (ectonucleotide pyrophosphatase/phosphodiesterase 2)
- TCEA2 (transcription elongation factor A2)
- POLR2L (RNA polymerase II, I and III subunit L)
- TSPAN4 (tetraspanin 4)
- ISOC1 (isochorismatase domain containing 1)
- GINS1 (GINS complex subunit 1)
- ESR1 (estrogen receptor 1)
- DPYSL2 (dihydropyrimidinase like 2)
- HPGD (15-hydroxyprostaglandin dehydrogenase)
- CDKN2C (cyclin dependent kinase inhibitor 2C)
- ERBB3 (erb-b2 receptor tyrosine kinase 3)
- SYBU (syntabulin)
- ANKRD36B (ankyrin repeat domain 36B)
- PNMA8A (PNMA family member 8A)
- SPINT2 (serine peptidase inhibitor, Kunitz type 2)
- SPON1 (spondin 1)
- TUBA1A (tubulin alpha 1a)
- XBP1 (X-box binding protein 1)
- UGT2B15 (UDP glucuronosyltransferase family 2 member B15)
- DSCC1 (DNA replication and sister chromatid cohesion 1)
- VCAN (versican)
- CDH1 (cadherin 1)
- RAD51C (RAD51 paralog C)
- JCHAIN (joining chain of multimeric IgA and IgM)
- STMN1 (stathmin 1)
- IFITM1 (interferon induced transmembrane protein 1)
- POSTN (periostin)
- COL1A2 (collagen type I alpha 2 chain)
- IFITM3 (interferon induced transmembrane protein 3)
- SPDEF (SAM pointed domain containing ETS transcription factor)
- EVL (Enah/Vasp-like)
- CXCL12 (C-X-C motif chemokine ligand 12)
- TUBB (tubulin beta class I)
- TOX (thymocyte selection associated high mobility group box)
- TFF3 (trefoil factor 3)
- DHFR (dihydrofolate reductase)
- PLEKHJ1 (pleckstrin homology domain containing J1)
- FARP1 (FERM, ARH/RhoGEF and pleckstrin domain protein 1)
- CENPU (centromere protein U)
- FCN1 (ficolin 1)
- DUT (deoxyuridine triphosphatase)
- PRKAR2B (protein kinase cAMP-dependent type II regulatory subunit beta)
- H4C3 (H4 clustered histone 3)
- TOP2A (DNA topoisomerase II alpha)
- MYB (MYB proto-oncogene, transcription factor)
- RMND1 (required for meiotic nuclear division 1 homolog)
- BEX3 (brain expressed X-linked 3)
